# LJP006 A549 24H-AT-7519-1.11

Organism: Homo sapiens
Source: Enrichr library LINCS L1000 Chem Pert
Set type: genes differentially expressed after treatment with a drug or compound
Resource: https://clue.io/

Up-regulated or higher (81):
- SAMD4A (sterile alpha motif domain containing 4A)
- RNMT (RNA guanine-7 methyltransferase)
- CYTH1 (cytohesin 1)
- SRSF11 (serine and arginine rich splicing factor 11)
- LTF (lactotransferrin)
- ZNF264 (zinc finger protein 264)
- C1orf116 (chromosome 1 open reading frame 116)
- HOPX (HOP homeobox)
- RPIA (ribose 5-phosphate isomerase A)
- LY6D (lymphocyte antigen 6 family member D)
- CD9 (CD9 molecule)
- NTRK2 (neurotrophic receptor tyrosine kinase 2)
- CCT6A (chaperonin containing TCP1 subunit 6A)
- EMP1 (epithelial membrane protein 1)
- SDC4 (syndecan 4)
- IL6R (interleukin 6 receptor)
- DNAJB1 (DnaJ heat shock protein family (Hsp40) member B1)
- MYH11 (myosin heavy chain 11)
- HRH1 (histamine receptor H1)
- IL7R (interleukin 7 receptor)
- CCL20 (C-C motif chemokine ligand 20)
- MME (membrane metalloendopeptidase)
- TNIP1 (TNFAIP3 interacting protein 1)
- HBEGF (heparin binding EGF like growth factor)
- ARAP2 (ArfGAP with RhoGAP domain, ankyrin repeat and PH domain 2)
- WIF1 (Wnt inhibitory factor 1)
- HSPH1 (heat shock protein family H (Hsp110) member 1)
- P4HTM (prolyl 4-hydroxylase, transmembrane)
- ACKR3 (atypical chemokine receptor 3)
- PTX3 (pentraxin 3)
- GREM1 (gremlin 1, DAN family BMP antagonist)
- DNTTIP2 (deoxynucleotidyltransferase terminal interacting protein 2)
- UTP14A (UTP14A small subunit processome component)
- HDAC9 (histone deacetylase 9)
- ACTG2 (actin gamma 2, smooth muscle)
- EGFR (epidermal growth factor receptor)
- KRT15 (keratin 15)
- TNPO1 (transportin 1)
- TNFAIP3 (TNF alpha induced protein 3)
- TNFAIP2 (TNF alpha induced protein 2)
- CXCL8 (C-X-C motif chemokine ligand 8)
- HEBP1 (heme binding protein 1)
- LRIG1 (leucine rich repeats and immunoglobulin like domains 1)
- ETS1 (ETS proto-oncogene 1, transcription factor)
- BTG3 (BTG anti-proliferation factor 3)
- ENO2 (enolase 2)
- BMP2 (bone morphogenetic protein 2)
- FOSL1 (FOS like 1, AP-1 transcription factor subunit)
- F2RL1 (F2R like trypsin receptor 1)
- KRIT1 (KRIT1 ankyrin repeat containing)
- LAMC2 (laminin subunit gamma 2)
- MAFF (MAF bZIP transcription factor F)
- CHORDC1 (cysteine and histidine rich domain containing 1)
- DDX3Y (DEAD-box helicase 3 Y-linked)
- IL32 (interleukin 32)
- HMOX1 (heme oxygenase 1)
- RFTN1 (raftlin, lipid raft linker 1)
- PRNP (prion protein (Kanno blood group))
- CXADR (CXADR cell adhesion molecule)
- NUP58 (nucleoporin 58)
- HOXA10 (homeobox A10)
- DUSP7 (dual specificity phosphatase 7)
- SOD2 (superoxide dismutase 2)
- MTF2 (metal response element binding transcription factor 2)
- PHLDA2 (pleckstrin homology like domain family A member 2)
- AGO2 (argonaute RISC catalytic component 2)
- NFKBIA (NFKB inhibitor alpha)
- CXCL1 (C-X-C motif chemokine ligand 1)
- JAG1 (jagged canonical Notch ligand 1)
- CXCL14 (C-X-C motif chemokine ligand 14)
- BIRC3 (baculoviral IAP repeat containing 3)
- ADM (adrenomedullin)
- MMP7 (matrix metallopeptidase 7)
- JUN (Jun proto-oncogene, AP-1 transcription factor subunit)
- SEMA4C (semaphorin 4C)
- CX3CL1 (C-X3-C motif chemokine ligand 1)
- KCTD12 (potassium channel tetramerization domain containing 12)
- TACSTD2 (tumor associated calcium signal transducer 2)
- MYLK (myosin light chain kinase)
- RELB (RELB proto-oncogene, NF-kB subunit)
- CBR3 (carbonyl reductase 3)

Down-regulated or lower (97):
- ACOT13 (acyl-CoA thioesterase 13)
- ADA2 (adenosine deaminase 2)
- ADCY1 (adenylate cyclase 1)
- AGA (aspartylglucosaminidase)
- AKAP7 (A-kinase anchoring protein 7)
- AKR1C1 (aldo-keto reductase family 1 member C1)
- AKR1C2 (aldo-keto reductase family 1 member C2)
- AKR1C3 (aldo-keto reductase family 1 member C3)
- AMDHD2 (amidohydrolase domain containing 2)
- ANXA2 (annexin A2)
- ANXA4 (annexin A4)
- APOD (apolipoprotein D)
- ARSL (arylsulfatase L)
- ATF5 (activating transcription factor 5)
- AZGP1 (alpha-2-glycoprotein 1, zinc-binding)
- B9D1 (B9 domain containing 1)
- CADPS2 (calcium dependent secretion activator 2)
- CBS (cystathionine beta-synthase)
- CD24 (CD24 molecule)
- CD38 (CD38 molecule)
- CDKN3 (cyclin dependent kinase inhibitor 3)
- CEP15 (centrosomal protein 15)
- CITED2 (Cbp/p300 interacting transactivator with ED-rich tail 2)
- COL11A1 (collagen type XI alpha 1 chain)
- COL1A2 (collagen type I alpha 2 chain)
- COL5A2 (collagen type V alpha 2 chain)
- COXFA4 (cytochrome c oxidase associated subunit FA4)
- CP (ceruloplasmin)
- CXCL12 (C-X-C motif chemokine ligand 12)
- DBI (diazepam binding inhibitor, acyl-CoA binding protein)
- DCN (decorin)
- DNM1 (dynamin 1)
- FXYD2 (FXYD domain containing ion transport regulator 2)
- GALC (galactosylceramidase)
- GAS1 (growth arrest specific 1)
- GATM (glycine amidinotransferase)
- GLRX (glutaredoxin)
- GOT1 (glutamic-oxaloacetic transaminase 1)
- H2AZ2 (H2A.Z variant histone 2)
- HMGB3 (high mobility group box 3)
- HPGD (15-hydroxyprostaglandin dehydrogenase)
- HSD17B11 (hydroxysteroid 17-beta dehydrogenase 11)
- ID2 (inhibitor of DNA binding 2)
- IGFBP5 (insulin like growth factor binding protein 5)
- IMPA2 (inositol monophosphatase 2)
- INHBE (inhibin subunit beta E)
- IRX5 (iroquois homeobox 5)
- KDELR2 (KDEL endoplasmic reticulum protein retention receptor 2)
- KDELR3 (KDEL endoplasmic reticulum protein retention receptor 3)
- KIF20A (kinesin family member 20A)
- KYNU (kynureninase)
- LUM (lumican)
- MAN1A1 (mannosidase alpha class 1A member 1)
- MAPK13 (mitogen-activated protein kinase 13)
- MDFIC (MyoD family inhibitor domain containing)
- MGP (matrix Gla protein)
- MSRB1 (methionine sulfoxide reductase B1)
- NEBL (nebulette)
- NQO1 (NAD(P)H quinone dehydrogenase 1)
- NREP (neuronal regeneration related protein)
- NT5E (5'-nucleotidase ecto)
- NTS (neurotensin)
- NUPR1 (nuclear protein 1, transcriptional regulator)
- OPN3 (opsin 3)
- ORAI3 (ORAI calcium release-activated calcium modulator 3)
- PDGFD (platelet derived growth factor D)
- PDGFRA (platelet derived growth factor receptor alpha)
- PHGDH (phosphoglycerate dehydrogenase)
- PLAAT3 (phospholipase A and acyltransferase 3)
- PLAAT4 (phospholipase A and acyltransferase 4)
- POLD4 (DNA polymerase delta 4, accessory subunit)
- POSTN (periostin)
- PTGIS (prostaglandin I2 synthase)
- RIDA (reactive intermediate imine deaminase A)
- RNF130 (ring finger protein 130)
- RPA3 (replication protein A3)
- SLC38A1 (solute carrier family 38 member 1)
- SLC38A2 (solute carrier family 38 member 2)
- SMC4 (structural maintenance of chromosomes 4)
- SNAP25 (synaptosome associated protein 25)
- SNX10 (sorting nexin 10)
- SPATS2L (spermatogenesis associated serine rich 2 like)
- STMN1 (stathmin 1)
- SULF1 (sulfatase 1)
- SVIL (supervillin)
- SYT1 (synaptotagmin 1)
- TMSB15A (thymosin beta 15A)
- TP53I3 (tumor protein p53 inducible protein 3)
- TPD52L1 (TPD52 like 1)
- TPM1 (tropomyosin 1)
- TRMT5 (tRNA methyltransferase 5)
- UCHL1 (ubiquitin C-terminal hydrolase L1)
- UCP2 (uncoupling protein 2)
- UGP2 (UDP-glucose pyrophosphorylase 2)
- VAV3 (vav guanine nucleotide exchange factor 3)
- WARS1 (tryptophanyl-tRNA synthetase 1)
- WIPI1 (WD repeat domain, phosphoinositide interacting 1)
